Organism: Homo sapiens
Source: Enrichr library LINCS L1000 Chem Pert
Set type: genes differentially expressed after treatment with a drug or compound
Resource: https://clue.io/

Up-regulated or higher (182):
MEAK7, FOXI1, MPP3, PLS1, CEP68, RAB21, GTF2F1, ARF4, DYNC1LI2, KAT7, ZSCAN5A, GOLGA2, LAMB4, CLPX, C11orf58, BLNK, IGFBP1, DPM2, CNDP2, CDKN2D, AGPAT3, OPRM1, DKK3, BLOC1S1, ADCK2,
MPIG6B, GAR1, FGF21, AKAP8L, SPRED2, ADCY3, HIGD1B, ZNF586, ERG28, XK, JMJD7, ENTREP3, PAGR1, MRM1, CYP1A2, EVL, CFH, JAG2, DCLK1, PTGES, CAP1, LOXL1, B2M, CRLF1, LINC03124,
BAP1, IL6ST, TP53BP1, MIA2, CHD5, CRYZ, L1CAM, ADCY9, CYP2A7P1, SLC26A1, NKAPD1, IER3, CCL22, AMOT, GNL3L, FUBP1, RELB, INTS9, GREM2, SLC38A6, FGA, FMO2, FOSL2, ARL4C, IFI44L,
TRIM13, RABL6, COLGALT2, CCNA2, CSAD, CALU, APOA1, MELK, MSX1, ADCYAP1, GPR37, ZWILCH, AKR7A2, KCNK5, ZXDB, IDUA, DTL, IGHM, CRISP1, ALDH7A1, DECR2, TEAD3, SPACA9, ETV2, NCR1,
FOXA2, CUL5, SHC1, NRG1, SPINK2, ABCC6, CAST, COPS8, CCKBR, STIMATE, TLCD3A, CGREF1, LARP1, TG, ITSN2, PSME3IP1, PLCB3, DENR, ACVR1, IQGAP1, ESR1, CCDC144A, ADH5, ENSA, ARHGAP25,
PPIG, RREB1, PRG4, ALPG, CST8, CLU, CNKSR1, ANXA2P2, TBC1D9B, ANXA2P1, CYP2D6, EPHX2, MYLK, DNMT3L, ACHE, GPX3, CACNA1D, DDX4, HESX1, DCPH1, PKP3, CAPN1, CSF3R, ATP2A3, AOAH,
KAT6A, TMT1A, APOE, KHDRBS3, AKR1C2, ABCE1, SUGCT, PNP, ZC3H7B, AURKA, FBXO24, DICER1, ZSWIM1, CLIC1, PRY, DLGAP1, FPR3, AKT1, CAMK2B, RPL18, CNOT8, GTF2H3, HSPH1, ZWINT, ADAM22,
POLR2I, GRIK1, CLEC4A, C5, ZXDC, CAPRIN1, BIRC2

Down-regulated or lower (150):
EXTL1, NALF2, DHODH, INTS13, ARHGAP28, AXIN1, AP1M2, GUCY1A2, ATP2C1, NPC1, POP4, APBA2, ARFIP1, E2F3, ILF2, ZNF451, ABCA7, APP, PTMA, PAICS, CSNK1A1, ASXL2, ALOX12, CLEC1A, GRM2,
ARF1, HLF, CIAO3, CDC25A, AGFG1, DHCR24, GMDS, ADGRE3, PRKACA, BCKDHB, ARL1, AFF2, CYP2W1, TSLIG2, PLK1, ASTN1, EIF4EBP1, GIP, ACBD3, GRIK3, HEMK1, GPX7, C2CD5, DPP6, DZIP3,
CMA1, NR4A2, FRMD4B, FEM1C, COBLL1, GH1, ZMYM2, SACK1E, ANXA2P3, CACFD1, FGF2, GMFG, ST3GAL5, ACTB, NSD2, CHMP6, FTCD, NRAS, H2AC6, SLF2, SHLD2, CLIC3, KIAA0753, TGFBR2, CTTN,
ACOT7, FER1L4, FGFR4, WNT6, CBS, GRIA3, TRAM2, BCLAF1, TSPAN4, AVEN, ABHD2, CTNS, EED, PECR, COX6A1, RPS6KA1, NQO1, APC2, CHRNA3, IKBKE, BCL6, ANKRA2, GFRA3, DOCK9, CDK7,
HUWE1, HPCA, HMGCS1, GABRG2, GART, HPGDS, ATP2B2, CSH1, HOXA10, GRAMD4, DNAJC1, RPS6, FCGR2C, TIMM9, ALCAM, H2AC4, FBN1, AMH, HLA-DRA, GFER, FOLR1, CAPN2, LSM14A, DICER1, RRS1,
SMNDC1, MROH9, H3-3B, AMDHD2, ENPP4, RRP8, ALOX12B, ATG2B, TJP1, AKAP9, MYH7, MRPL19, CASP2, HLA-DMA, DGKA, SLC45A2, PSMG1, MACF1, UBE3C, BAHCC1, PSMB1, DTNB, BAG2, ASIC4, KIF14

Set: CPC016 MCF7 24H-geldanamycin-10.0
